Organism: Homo sapiens
Source: Enrichr library LINCS L1000 Chem Pert
Set type: genes differentially expressed after treatment with a drug or compound
Resource: https://clue.io/

Up-regulated or higher (41):
- PRKX (protein kinase cAMP-dependent X-linked catalytic subunit)
- LDLRAP1 (low density lipoprotein receptor adaptor protein 1)
- AQP1 (aquaporin 1 (Colton blood group))
- ZZEF1 (zinc finger ZZ-type and EF-hand domain containing 1)
- SMC1A (structural maintenance of chromosomes 1A)
- ODR4 (odr-4 GPCR localization factor homolog)
- CYP2C9 (cytochrome P450 family 2 subfamily C member 9)
- POLR1HASP (POLR1H antisense, pseudogene)
- NOX4 (NADPH oxidase 4)
- TALDO1 (transaldolase 1)
- APOE (apolipoprotein E)
- IL22RA1 (interleukin 22 receptor subunit alpha 1)
- NRTN (neurturin)
- XBP1 (X-box binding protein 1)
- ZNF84 (zinc finger protein 84)
- BCL7C (BAF chromatin remodeling complex subunit BCL7C)
- C6orf62 (chromosome 6 open reading frame 62)
- PPWD1 (peptidylprolyl isomerase domain and WD repeat containing 1)
- ZNF839 (zinc finger protein 839)
- ZNRF4 (zinc and ring finger 4)
- HUS1 (HUS1 checkpoint clamp component)
- CCND2 (cyclin D2)
- DAP (death associated protein)
- PRPF18 (pre-mRNA processing factor 18)
- ZRSR2 (zinc finger CCCH-type, RNA binding motif and serine/arginine rich 2)
- ZNHIT1 (zinc finger HIT-type containing 1)
- ITGB4 (integrin subunit beta 4)
- EI24 (EI24 autophagy associated transmembrane protein)
- TAF1A (TATA-box binding protein associated factor, RNA polymerase I subunit A)
- P4HA2 (prolyl 4-hydroxylase subunit alpha 2)
- ZP2 (zona pellucida glycoprotein 2)
- KRIT1 (KRIT1 ankyrin repeat containing)
- AURKA (aurora kinase A)
- ZZZ3 (zinc finger ZZ-type containing 3)
- GOLGB1 (golgin B1)
- TANC2 (tetratricopeptide repeat, ankyrin repeat and coiled-coil containing 2)
- NRSN2 (neurensin 2)
- NOTCH1 (notch receptor 1)
- PCLAF (PCNA clamp associated factor)
- INKA2 (inka box actin regulator 2)
- ZNF93 (zinc finger protein 93)

Down-regulated or lower (18):
- AKT1 (AKT serine/threonine kinase 1)
- ALDOA (aldolase, fructose-bisphosphate A)
- AP1M2 (adaptor related protein complex 1 subunit mu 2)
- ATF1 (activating transcription factor 1)
- ATP2A3 (ATPase sarcoplasmic/endoplasmic reticulum Ca2+ transporting 3)
- ATRX (ATRX chromatin remodeler)
- CCHCR1 (coiled-coil alpha-helical rod protein 1)
- CCNC (cyclin C)
- CDKN2D (cyclin dependent kinase inhibitor 2D)
- CHCHD7 (coiled-coil-helix-coiled-coil-helix domain containing 7)
- CLDN7 (claudin 7)
- EHD1 (EH domain containing 1)
- IL6ST (interleukin 6 cytokine family signal transducer)
- KCNJ12 (potassium inwardly rectifying channel subfamily J member 12)
- KIRREL1 (kirre like nephrin family adhesion molecule 1)
- NMT1 (N-myristoyltransferase 1)
- NOS3 (nitric oxide synthase 3)
- PCM1 (pericentriolar material 1)

Set: CPC014 PC3 6H-BRD-U64289953-10.0
